LJP005 A375 24H-dasatinib-0.37
Homo sapiens, Enrichr library LINCS L1000 Chem Pert

Set type: genes differentially expressed after treatment with a drug or compound
Resource: https://clue.io/

Up-regulated or higher (69):
A2M, AHR, APOL1, ASS1, B3GNT1, BST2, BTG1, C1R, C1RL, CADM1, CD74, CEMIP, CEMIP2, CST3, CTSK, DDX17, EFEMP1, EPHA3, ERBB3, GALNT11, GALNT2, GNAS, GPM6B, GSN, HLA-DMA,
HLA-DPA1, HLA-DPB1, HLA-DQA1, HLA-DQB1, HLA-DRA, HLA-DRB1, HPGD, HSP90B1, HTRA1, IFI6, IFITM1, IFITM2, IGFBP3, IKZF1, ITM2C, KLF9, LAMA4, LGALS3BP, MARCKSL1, MECOM, MFAP3L, MINDY1, MVP, MX2, NBPF10,
NPTX2, NR3C1, NUPR1, ORAI3, PAM, PBXIP1, PLAAT3, PLEKHB1, PON2, PRAF2, PTGES, RNASE1, RNF128, SDC3, STAT1, SULT1A1, TCN1, TIMP3, TRIM2

Down-regulated or lower (79):
- AFP (alpha fetoprotein)
- AHSG (alpha 2-HS glycoprotein)
- ANXA1 (annexin A1)
- ANXA3 (annexin A3)
- APOA2 (apolipoprotein A2)
- ARHGAP29 (Rho GTPase activating protein 29)
- ARHGDIB (Rho GDP dissociation inhibitor beta)
- BNIP3 (BCL2 interacting protein 3)
- CCNB2 (cyclin B2)
- CD24 (CD24 molecule)
- CDC25A (cell division cycle 25A)
- CDC42 (cell division cycle 42)
- CENPU (centromere protein U)
- CKS1B (CDC28 protein kinase regulatory subunit 1B)
- CKS2 (CDC28 protein kinase regulatory subunit 2)
- CLDN8 (claudin 8)
- CRCT1 (cysteine rich C-terminal 1)
- CRISP3 (cysteine rich secretory protein 3)
- CRNN (cornulin)
- CSTA (cystatin A)
- CXCL2 (C-X-C motif chemokine ligand 2)
- CXCL8 (C-X-C motif chemokine ligand 8)
- DTL (denticleless E3 ubiquitin protein ligase adapter)
- EREG (epiregulin)
- ESPL1 (extra spindle pole bodies like 1, separase)
- FABP5 (fatty acid binding protein 5)
- GINS2 (GINS complex subunit 2)
- GMNN (geminin DNA replication inhibitor)
- H4C3 (H4 clustered histone 3)
- HBD (hemoglobin subunit delta)
- HMGA2 (high mobility group AT-hook 2)
- HMGB2 (high mobility group box 2)
- KLK6 (kallikrein related peptidase 6)
- KRT14 (keratin 14)
- KRT15 (keratin 15)
- KRT4 (keratin 4)
- KRT5 (keratin 5)
- KRT6A (keratin 6A)
- KRT6B (keratin 6B)
- LOC100505650
- MAD2L1 (mitotic arrest deficient 2 like 1)
- MAL (mal, T cell differentiation protein (MAL blood group))
- MALL (mal, T cell differentiation protein like)
- MCM5 (minichromosome maintenance complex component 5)
- MME (membrane metalloendopeptidase)
- MMP1 (matrix metallopeptidase 1)
- MT1E (metallothionein 1E)
- MT1M (metallothionein 1M)
- MT1X (metallothionein 1X)
- MYB (MYB proto-oncogene, transcription factor)
- MYLK (myosin light chain kinase)
- NPY1R (neuropeptide Y receptor Y1)
- PCLAF (PCNA clamp associated factor)
- PCNA (proliferating cell nuclear antigen)
- PI3 (peptidase inhibitor 3)
- PIP (prolactin induced protein)
- RANBP1 (RAN binding protein 1)
- RHCG (Rh family C glycoprotein)
- RPA3 (replication protein A3)
- RRM2 (ribonucleotide reductase regulatory subunit M2)
- S100A7 (S100 calcium binding protein A7)
- S100A9 (S100 calcium binding protein A9)
- SCEL (sciellin)
- SERPINB2 (serpin family B member 2)
- SFN (stratifin)
- SLN (sarcolipin)
- SNRPB (small nuclear ribonucleoprotein polypeptides B and B1)
- SOX9 (SRY-box transcription factor 9)
- SPRR2B (small proline rich protein 2B)
- SPRR3 (small proline rich protein 3)
- SQOR (sulfide quinone oxidoreductase)
- TACSTD2 (tumor associated calcium signal transducer 2)
- TAGLN (transgelin)
- TMSB15A (thymosin beta 15A)
- TPM1 (tropomyosin 1)
- TSPAN8 (tetraspanin 8)
- UCHL1 (ubiquitin C-terminal hydrolase L1)
- ZBED2 (zinc finger BED-type containing 2)
- ZNF185 (zinc finger protein 185 with LIM domain)
